Gene list: CPC005 A375 6H-bromocryptine mesylate-10.0
Species: Homo sapiens
Database: Enrichr library LINCS L1000 Chem Pert
Set type: genes differentially expressed after treatment with a drug or compound
Resource: https://clue.io/

Up-regulated or higher (36):
- HTR3A (5-hydroxytryptamine receptor 3A)
- CDH4 (cadherin 4)
- CACNB1 (calcium voltage-gated channel auxiliary subunit beta 1)
- MTERF3 (mitochondrial transcription termination factor 3)
- APOA1 (apolipoprotein A1)
- DDX10 (DEAD-box helicase 10)
- CLN5 (CLN5 lysosomal BMP synthase)
- CDKN1B (cyclin dependent kinase inhibitor 1B)
- CAPG (capping actin protein, gelsolin like)
- CAV1 (caveolin 1)
- ARID3B (AT-rich interaction domain 3B)
- OR7C1 (olfactory receptor family 7 subfamily C member 1)
- APEH (acylaminoacyl-peptide hydrolase)
- AGRN (agrin)
- LPGAT1 (lysophosphatidylglycerol acyltransferase 1)
- EDRF1 (erythroid differentiation regulatory factor 1)
- ACSBG1 (acyl-CoA synthetase bubblegum family member 1)
- ISL1 (ISL LIM homeobox 1)
- IFT122 (intraflagellar transport 122)
- PGRMC1 (progesterone receptor membrane component 1)
- FAM53B (family with sequence similarity 53 member B)
- SEC61A2 (SEC61 translocon subunit alpha 2)
- PYCR3 (pyrroline-5-carboxylate reductase 3)
- CDC42 (cell division cycle 42)
- ENDOU (endonuclease, poly(U) specific)
- BLOC1S1 (biogenesis of lysosomal organelles complex 1 subunit 1)
- SGF29 (SAGA complex associated factor 29)
- COL10A1 (collagen type X alpha 1 chain)
- HNRNPH2 (heterogeneous nuclear ribonucleoprotein H2)
- CREB1 (cAMP responsive element binding protein 1)
- ATG3 (autophagy related 3)
- HCG4B (HLA complex group 4B)
- GPAA1 (glycosylphosphatidylinositol anchor attachment 1)
- CAPN10 (calpain 10)
- SNTB2 (syntrophin beta 2)
- AK2 (adenylate kinase 2)

Down-regulated or lower (43):
- ADAM28 (ADAM metallopeptidase domain 28)
- ADRA1A (adrenoceptor alpha 1A)
- AKAP1 (A-kinase anchoring protein 1)
- AOAH (acyloxyacyl hydrolase)
- AOX1 (aldehyde oxidase 1)
- APBB2 (amyloid beta precursor protein binding family B member 2)
- ARHGAP12 (Rho GTPase activating protein 12)
- ASCL1 (achaete-scute family bHLH transcription factor 1)
- ATN1 (atrophin 1)
- BCKDHB (branched chain keto acid dehydrogenase E1 subunit beta)
- BICD2 (BICD cargo adaptor 2)
- BNIP3 (BCL2 interacting protein 3)
- BTD (biotinidase)
- BTNL3 (butyrophilin like 3)
- CAD (carbamoyl-phosphate synthetase 2, aspartate transcarbamylase, and dihydroorotase)
- CAPN1 (calpain 1)
- CD8B (CD8 subunit beta)
- CYB5B (cytochrome b5 type B)
- DENR (density regulated re-initiation and release factor)
- DMAC2 (distal membrane arm assembly component 2)
- FBXO5 (F-box protein 5)
- GOLGA1 (golgin A1)
- GYS1 (glycogen synthase 1)
- HFE (homeostatic iron regulator)
- IDUA (alpha-L-iduronidase)
- IVD (isovaleryl-CoA dehydrogenase)
- JPT2 (Jupiter microtubule associated homolog 2)
- KAZN (kazrin, periplakin interacting protein)
- NALF2 (NALCN channel auxiliary factor 2)
- PARM1 (prostate androgen-regulated mucin-like protein 1)
- PLXNB2 (plexin B2)
- PODNL1 (podocan like 1)
- QKI (QKI, KH domain containing RNA binding)
- RAB21 (RAB21, member RAS oncogene family)
- RASGRP2 (RAS guanyl releasing protein 2)
- RIPOR1 (RHO family interacting cell polarization regulator 1)
- SGCB (sarcoglycan beta)
- TAF4 (TATA-box binding protein associated factor 4)
- TM4SF1 (transmembrane 4 L six family member 1)
- VCL (vinculin)
- XPNPEP2 (X-prolyl aminopeptidase 2)
- ZMIZ1 (zinc finger MIZ-type containing 1)
- ZNF83 (zinc finger protein 83)
